CPC012 MCF7 6H-BRD-K45842176-10.0
Homo sapiens, Enrichr library LINCS L1000 Chem Pert

Set type: genes differentially expressed after treatment with a drug or compound
Resource: https://clue.io/

Up-regulated or higher (38):
ADRA2B, ALMS1, AMDHD2, APEH, APRT, ARFIP1, ARHGAP35, ARPP19, ASRGL1, BTBD2, BUB1, C11orf71, C2CD5, CALCRL, CASKIN2, CD40, CDHR1, CLCNKB, CROCC, DHX38, DPYSL4, FBXL12, FOXF1, GABBR2, GNL2,
HDAC1, HSD17B11, ITGBL1, JUN, KRT10, MAPKBP1, MNAT1, NOTCH1, NPRL3, PRCP, PTK2B, SMNDC1, TRIM13

Down-regulated or lower (21):
CFAP68 RFPL2 APBB2 IFNGR1 SNTB2 NQO2 FAM120A DNAJC1 HSPA13 LRTM1 CDC42 SEC61A2 CADM4 GRM1 SRGN KCNK7 PLXNA1 PWP1 CUL4B RGS5 SLC3A2
